# Effect Setd1A Global Mcf-7 GSE101860 1

Organism: Homo sapiens
Source: Enrichr library RNAseq Automatic GEO Signatures Human
Set type: genes differentially expressed between conditions of a GEO RNA-seq study

Up-regulated or higher (250):
PCDH17, IRF6, ALDH1L2, ACOT2, MX2, DBNDD1, PRTG, ENTPD8, TFF3, PARP12, PLBD1, C3orf52, DDX60, H2AJ, FAR2, ZNF618, ARPP21, INHBB, XAF1, RSU1, CD74, HBE1, IFI44L, PHYH, NRP1,
BST2, C9orf152, TRIM14, SEMA3C, C1orf21, OAS1, ADAM2, ELAPOR1, ANXA6, CDC25B, QSOX1, SLC7A2, LMO3, PLSCR1, TM7SF3, NALF1, CPNE4, GBP2, DHX58, TENT5C, IFI44, TRANK1, NEB, MMP16, FXYD4,
CADM1, TFPI, FHL2, SERPINA11, BTBD6, CEACAM6, CCR1, HLA-DRB1, PAH, UPK3A, IFIT3, LPGAT1, PLAAT3, NAALADL2, GBP1, HSPB1, VSIG2, CD59, NR4A3, SELENOS, HLA-A, CDSN, MEGF9, RIGI, AOX1,
SEPTIN11, NUDT4, HLA-F, ODAD2, GHRHR, OAS2, ESPN, MAPK8IP2, GGT6, CTSV, DIP2C, CLDN7, CSPP1, AL513523.1, TAGLN, PADI3, DHTKD1, DIXDC1, HLA-DRB5, UBE2L6, FXYD3, FAM234B, NCR3LG1, IFIT5, APOL6,
RSAD2, LACTB, CMYA5, ACTG2, PZP2P, PARP9, ISG20, APOL1, CXCL10, MAPK13, RPL23AP47, OPTN, ITM2A, IFI27, GNB4, LGI1, IFIT2, PHLDA2, ITGB1, CTSE, GDPD3, GCNT1, HLA-C, HSH2D, PCDH10,
CEACAM5, ZG16B, PPP1R3C, APOL3, NLRC5, HPN, SAMD9, TRIM47, OR51B4, IFITM3, CEMIP, TM4SF19-DYNLT2B, RTP4, MCUB, CXCL17, SACK1B, SHISA5, SGMS1, PPP3CA, VIM, ST6GALNAC2, PARP14, MYL12A, LCP1, DCDC2,
OAS3, INHBA, NMI, PLEKHG5, RAC2, SCUBE2, COXFA4L3, HHIPL2, UBA7, CT83, OSMR, DDX60L, PLA2G4F, NPC1L1, FKBP10, PTHLH, IFIT1, ITGB5, SNTB2, ACP5, PSMB9, ASCL1, MYRIP, SDCBP, BAG3,
TAP2, ACACB, CFB, AL513523.2, RAB34, HIP1, ATP2A3, TDRD7, AMACR, PMP22, INHA, BATF2, PARP10, DNAJC1, OASL, LGALS1, TAP1, ACTA2, VGF, PDGFRL, ABCC2, RAMP1, GBP3, TPM1, IFITM1,
MLKL, ENG, SERPINB6, PLXNA4, MATN3, OSBPL10, MSRB2, POF1B, ARMH4, SAMHD1, IFI35, SLC39A8, LAP3, GLRA3, TXNIP, ISG15, IFIH1, SLC25A30, HLA-DRA, TRIM69, PTPRN2, HERC6, TMEM268, CMPK2, USP18,
PREX1, STUM, NUCB2, CT45A1, SNX7, FERMT1, LGALS3BP, KIF5B, RP4-539M6.19, KITLG, SLC15A3, CLDN23, SH3BGRL, CX3CL1, STK24, FCGRT, HLA-B, B2M, SERPINA1, VAV3, SLC12A7, ACBD5, GHDC, GULP1, AMTN

Down-regulated or lower (250):
ABCC8, ACADL, ACSS1, ADAMTS1, ADD3, ADGRB2, ADGRG2, ADGRL2, ADGRV1, AGBL5, AKR1B10, AKR1C1, AKR1C2, AKR1C3, ALDH1A3, ALDH3B1, ALDH5A1, ALPP, AMOT, AMOTL1, ANKRD1, ANTXR1, ANXA1, ARHGEF19, ASS1,
ATG4B, ATP6V1B1, B3GNT5, BCL11B, BMP4, BMP5, BOC, BOK, BTG2, BTG3, C6orf132, CAPN2, CCN5, CD109, CDC42EP3, CDH11, CERK, CH507-9B2.1, CHST3, CITED4, CLCN6, CLDN1, CLIC5, CLIP2, COL18A1,
COL5A1, COPS7B, CRHR1, CRYBG3, CTDSPL, CXADR, CYP1A1, CYP1B1, CYRIB, CYTH3, D2HGDH, DACH1, DDIT4, DENND3, DGAT2, DHCR24, DLX1, DLX2, DLX3, DMAP1, DNAJC22, DNAJC6, DOCK5, DOK6, ECEL1,
EDN1, EDN2, EEF1D, EEF1G, EFNA3, EFNA5, EFNB3, EPB41L1, EPHA2, EPHA4, EPHB6, ERRFI1, FAM229A, FAXDC2, FBXO2, FBXO44, FGFR3, FOXO1, FTL, FZD7, GABARAPL1, GABRP, GCLC, GLI3, GNL1,
GOLM1, GPR161, GPR37L1, GPRC5B, GSTT1, HDLBP, HMGCLL1, HSPG2, ICOSLG, IFT172, IGF2BP2, IGFL1, IL17RE, IL27RA, ING5, ITM2C, JMJD7-PLA2G4B, KBTBD11-OT1, KIZ, KLHL5, KLK5, KRT17, KRT4, LAMB1, LCN2,
LIME1, LRRC15, MALL, MARCKS, MARK1, MATCAP1, MFGE8, MMP24OS, MSLN, MTERF4, MYSM1, NCF2, NDRG2, NDRG3, NFRKB, NIBAN1, NKX2-1, NMNAT2, NPIPB3, NPIPB5, NPR3, NUDT3, NXN, OSBPL9, PACSIN3,
PCDHB7, PDE5A, PDXK, PEG10, PEX6, PFKFB3, PGM2L1, PHGDH, PITPNM3, PLD1, PLEKHG4B, PLEKHM3, PLPP3, PPP2R2B, PRICKLE1, PRKD3, PRPS1, PTGR1, PTK7, PXDC1, QPCT, RCN1, RGL1, RIPK4, RNF145,
RP11-572P18.1, RPL11, RPL13A, RPL31, RPS6KA6, RPS6KL1, RPS8, RUNX1T1, S1PR5, SCD5, SCEL, SCIN, SEPTIN10, SEPTIN2, SETBP1, SHISA2, SLC29A3, SMAD6, SMARCA1, SMARCA2, SMTN, SNED1, SNHG32, SORCS2, SORL1,
SPEN, SPTBN1, SPTBN2, SRGAP3, SSBP3, ST3GAL5, ST8SIA1, STAT4, STK25, STK36, SVEP1, TAF1C, TANC2, TCHHL1, TGFB2, TGFBI, TGM2, TIAM1, TKT, TMCC2, TMED10P1, TMEM94, TMPRSS4, TMT1A, TNFAIP2,
TRAK2, TRIM2, TRIM29, TSPAN5, TUBA4A, TUT4, UBXN11, UROD, USP34, USP54, VEGFC, VILL, VWDE, WDR72, WNK2, WNT4, WNT6, WSB1, XAGE2, XYLT1, ZFP36L1, ZNF133, ZNF251, ZNF512, ZSWIM5

Study: GSE101860
